Gene list: LJP007 PC3 24H-HG-9-91-01-0.37
Species: Homo sapiens
Database: Enrichr library LINCS L1000 Chem Pert
Set type: genes differentially expressed after treatment with a drug or compound
Resource: https://clue.io/

Up-regulated or higher (33):
TP53, IGHM, COL4A5, SLPI, TGM2, ALDH3A2, HEY1, BCL11A, PON3, NDFIP1, EIF5A, GALNT7, CELF2, HPGD, CTSK, TENT5A, APOD, RGCC, CSTA, PRKAR2B, CYB5A, METRN, DSP, PIP, TPD52,
JAG1, NFIB, AZGP1, XIST, PLK2, CILP, ASPN, TNS3

Down-regulated or lower (25):
EDNRB SPARC TMEM47 TSPAN8 SLC3A1 AGTR1 STX3 HMOX1 DAB2 DDX3Y CA12 SERPINE1 S100A12 SCGB2A1 TCN1 ZDHHC6 S100P GATM TRAPPC3 PIGB ATP6V1D MME NOTCH1 PODXL SH3YL1
